# BRD-K47639036_-666_MCF7_6.0_h_10.0_um

Organism: Homo sapiens
Source: Harmonizome dataset LINCS L1000 CMAP Signatures of Differentially Expressed Genes for Small Molecules
Set type: small molecule perturbation
Association: gene-small molecule associations by differential expression of gene following small molecule perturbation
Measurement: gene expression by L1000 assay

Increased expression (28):
- EZR (ezrin)
- ENPP2 (ectonucleotide pyrophosphatase/phosphodiesterase 2)
- KRT7 (keratin 7)
- HMGCS1 (3-hydroxy-3-methylglutaryl-CoA synthase 1)
- PPL (periplakin)
- SCGB2A2 (secretoglobin family 2A member 2)
- RSAD2 (radical S-adenosyl methionine domain containing 2)
- FBN2 (fibrillin 2)
- VEGFA (vascular endothelial growth factor A)
- PTN (pleiotrophin)
- OAS2 (2'-5'-oligoadenylate synthetase 2)
- APOD (apolipoprotein D)
- SCGB1D2 (secretoglobin family 1D member 2)
- IL32 (interleukin 32)
- KRT17 (keratin 17)
- IFITM1 (interferon induced transmembrane protein 1)
- XAF1 (XIAP associated factor 1)
- HPGD (15-hydroxyprostaglandin dehydrogenase)
- S100A9 (S100 calcium binding protein A9)
- NFATC3 (nuclear factor of activated T cells 3)
- NEB (nebulin)
- VSNL1 (visinin like 1)
- IL1RN (interleukin 1 receptor antagonist)
- ADAMTS5 (ADAM metallopeptidase with thrombospondin type 1 motif 5)
- HOPX (HOP homeobox)
- BMP2 (bone morphogenetic protein 2)
- MYBPC1 (myosin binding protein C1)
- CXCL13 (C-X-C motif chemokine ligand 13)

Decreased expression (13):
1060P11.3, CCNH, MPO, EPCAM, RIPK2, ADD3, ID1, SLC39A8, ITM2C, WWP1, MMD, MBNL1, NPY1R
